Organism: Homo sapiens
Source: KEA3, L1000FWD kinase drug targets library
Content: genes that change under drugs that target the kinase (L1000)

Genes (465):
AADAC, ABCC4, ABCG2, ABHD2, ACD, ACKR3, ACSL5, ACYP2, ADGRF5, AGTR1, AKAP1, AKAP12, AKAP8L, AKR1B1, AKR1C1, AKR1C2, ALOX5, AMIGO2, ANP32A, ANPEP, ANTXR1, ANXA1, AP2B1, APOA1, APP,
ARC, ARHGAP32, ARHGAP45, ARHGAP6, ARHGEF12, ARHGEF6, ARPP19, ASCL1, ASMTL, ASS1, AUTS2, AZGP1, BCHE, BEX4, BGN, BIK, BIRC2, BIRC3, BST2, C1QA, CA2, CADM1, CALM1, CALM3, CALML5,
CAMK2N1, CANT1, CARHSP1, CASP1, CASP7, CBR3, CCL18, CCL19, CCL21, CCL5, CCN5, CCNA1, CCNG2, CD163, CD24, CD320, CD38, CD52, CD58, CDC42, CDC45, CDKN1A, CDKN1B, CDKN1C, CDO1,
CEACAM6, CEBPA, CENPE, CFDP1, CHL1, CHMP6, CHN1, CHN2, CITED2, CKAP4, CKB, CKS2, CLDN1, CLDN7, CLEC2B, CLIC4, CLIC5, CLPTM1, CLU, COL11A1, COL15A1, CPA3, CPB1, CPS1, CRIP1,
CRK, CRKL, CRLF1, CROCCP2, CSE1L, CSRP1, CST1, CUEDC1, CXCL13, CXCL14, CYBRD1, CYP26A1, CYP2C18, DAAM2, DACH1, DAXX, DCN, DCUN1D4, DDX3Y, DDX52, DENND1B, DENND5A, DHCR24, DHRS7, DKK3,
DMBT1, DOCK10, DPP8, DSE, DSTN, DUSP10, DUSP22, DUSP3, DYNC1LI2, EEF1A2, EFEMP1, EFHD1, EFNB2, EIF5, EIF5A, ELK3, ELOVL5, ELP1, EMP1, EMP3, EMX2, ENAH, ENPP2, EPB41L4B, EPM2AIP1,
EPN2, ERBB2, EVI2A, EXPH5, EXT1, F3, FABP5, FBXL12, FCGBP, FGF13, FILIP1L, FKBP14, FNDC3B, FOXO3, FRZB, FZD2, GABRP, GAL, GALNT1, GALNT7, GATA3, GNPTAB, GOLGA8B, GPRC5A, GPRC5B,
GRB7, GREB1, GREM1, GRN, GSTM3, H2AC8, H2BC5, H2BC8, H3-3B, HACD3, HAS1, HBB, HDAC9, HEBP1, HEPH, HK1, HLA-DQA1, HMGA2, HMGB1, HMGB2, HS3ST1, HS3ST3A1, HSP90B1, HSPA1A, HSPA2,
HTATIP2, ID1, ID4, IGFBP7, IGHM, IRF4, IRF8, IRS2, ISCA1, ISOC1, ITGA5, JAM2, JCHAIN, KAT2B, KCNJ15, KCNJ16, KCNJ2, KCNK1, KCTD12, KDELR3, KDM3A, KIAA0753, KLF2, KLHL24, KLHL9,
KLK11, KMO, KRCC1, KRT1, KRT19, KRT8, KRT81, LEF1, LEFTY1, LHFPL6, LIG1, LIMCH1, LITAF, LMO3, LMO4, LOX, LPL, LTF, LUM, LY96, MAFB, MAGEA12, MAGEA3, MAGEA6, MARCKSL1,
MAST4, MCTP2, MGST2, MINDY1, MIPEP, MLF1, MMD, MMP11, MMP14, MMP3, MMP7, MMP9, MRPS30, MS4A4A, MSRA, MTSS1, MUC1, MXRA5, MYO1B, MYO6, NAE1, NAV2, NBN, NEDD4L, NFIB,
NLRP2, NPR3, NPY1R, NR1H2, NRN1, NSG1, NUP98, OLA1, OLFM4, OLFML2B, OSBPL3, OXTR, P2RX5, PBX1, PCCA, PCOLCE2, PCP4, PCSK1N, PDE4DIP, PDE9A, PDK4, PEA15, PERP, PGAP3, PGGHG,
PIP, PLAUR, PLCB1, PLCB4, PLCE1, PLCXD1, PLOD2, PLPP2, PLPP3, PLS1, POLG2, PPIC, PPP1R13B, PRDX2, PRKAR2B, PRSS12, PRUNE2, PSAT1, PSMD3, PTCH1, PTGDS, PTGER3, PTHLH, PTPRD, PTPRE,
PTS, PWP1, QPRT, RAB31, RAB5C, RAC2, RAD51C, RALGDS, RAP1GAP, RBKS, RBM3, RCAN1, REEP5, RELN, REV3L, RGS13, RGS2, RGS5, RNASE1, RNF128, RPS5, RSL1D1, RTN1, RTN2, S100A8,
S100P, SAMD4A, SC5D, SCG2, SCGB2A2, SCN3A, SCUBE2, SEL1L3, SELENOP, SEMA6A, SEPTIN6, SERHL2, SERPINB3, SERPINB4, SERPINE1, SFN, SFRP1, SHC1, SHISAL1, SIX2, SLC12A2, SLC14A1, SLC16A3, SLC1A4, SLC22A4,
SLC25A46, SLC26A3, SLC27A2, SMCHD1, SMNDC1, SNAI2, SNCA, SNHG14, SNTB2, SNX7, SOX10, SPAG4, SPAG9, SPARCL1, SPOCK1, SPR, SRPK2, STATH, STC1, STC2, STK24, STK38L, STMN2, STOM, SULT1C2,
SUSD5, SYBU, TACSTD2, TBC1D31, TBC1D4, TBC1D9B, TBL1X, TBPL1, TBX2, TBX3, TCN1, TDO2, TENM1, TES, TFAP2B, TFPI, TFRC, TGFB1, TLK2, TMC5, TMEM126B, TMEM47, TMEM59, TNFAIP3, TNFAIP6,
TNFRSF10B, TNFRSF21, TNNT1, TNS3, TPBG, TPD52, TPST2, TRAF3IP2, TRIM2, TRIM29, TRIO, TSPAN1, TSPAN7, TST, U2SURP, UCHL1, UFM1, UGT2B28, USP1, VDAC1, VEGFA, VNN1, VTCN1, WASF1, WASHC3,
WASHC4, WFDC2, WNT5A, WSB1, WWP1, XIST, XK, XYLT1, YAP1, YBX3, YTHDF1, ZBTB35, ZDHHC11, ZFAND5, ZW10

Set: MET LJP002 HS578T 24H:BRD-K73319509-001-04-9:10
